Experiment: E2F3 KD MOUSE GSE24594 CREEDSID GENE 475 DOWN
Species: Mus musculus (genes given as human orthologs)
Database: ChEA3 benchmark signatures
Content: genes that go down after a single transcription factor is knocked out, knocked down or overexpressed (GEO study)

Genes (263):
RBM7, TPI1, HK2, CSN3, KLK6, LAPTM4A, AQP5, EMB, PYGL, GAPDH, NREP, SERBP1, AMMECR1L, ACSL1, YBX3, GPX3, DDIT4, EIF4B, SIVA1, PPID, SPTAN1, RANGRF, KRAS, SPP1, SRSF1,
SKAP2, NDUFA9, NDUFA8, CTSZ, ACP5, CHCHD10, FASN, AKT1, SNRPD2, PSAP, RPL10A, CD81, SNX1, GPX1, B2M, CCT7, PHB2, APOC1, TMEM165, AMD1, TRPS1, NDUFA6, RHEB, ETNK1, PSMG2,
ATP5F1A, ID2, TRIM25, RPL36, COL6A3, XIST, CLINT1, CD68, NME1, MOGS, NDUFA2, COXFA4, NACA, ACSL5, ERAS, RPS10, CALD1, AUP1, RPL22, RPL22L1, AP3S1, FKBP4, NPM1, CPD, CPXM1,
SHF, CSN1S1, ATP5MC1, MUC15, UQCRFS1, FOXA1, NDUFC1, PCBP1, KRT6B, ACTB, RPS3, PEBP1, MRPS33, PPIB, IL17B, TBCA, RPIA, FTH1, NDUFA3, NDUFA5, TESC, PTPRF, PNO1, CCNE2, IGFBP3,
CAT, M6PR, BRK1, CMAS, MMP12, CTSB, PLEKHB1, LALBA, COX4I1, RPL13, MYL6, OPRPN, TSPAN12, CTSL, EID1, CUL1, EMC3, EMID1, CSN1S2BP, SCARB2, ARL5A, GLDC, KRT6A, LPL, SPARCL1,
MS4A7, NR4A1, RPS11, TIMCC, MGP, FABP3, TKT, NEDD4, MPC2, PGD, SFTPD, TMEM47, CD36, RPL39, GSTO1, KLK1, PLIN3, U2AF1, RPS17, SNRNP27, LDHB, EMG1, CCNG1, VDAC2, KLK7,
UBE2E1, CTPS1, IGFBP5, CFD, LY6D, ETV1, PTCD3, MGST1, CALM1, RHOJ, MORF4L2, JAGN1, MYBBP1A, TRIM27, SSBP1, KRT14, ATP6V1B1, HOMER2, ITM2C, CYCS, HSPE1, RPS8, FABP5, PSMA2, REEP6,
TOMM20, UQCRC2, NDUFB4, SNX5, TAB2, SUCLG2, BID, THBS2, IDH3B, TSPAN3, NDUFA13, ACAT1, MMP13, NOP10, ATP6V1C2, ETFRF1, DOCK9, FBLN2, NDUFV2, MRPL32, FAU, CKMT1A, NDUFB5, PCNA, RACK1,
HIBADH, CST6, THRSP, DGKZ, MRTO4, ATP5MF, BNIP3, PHB1, AKAP12, ABCG2, CD74, IRS1, NDUFC2, DYNLL1, ALDOC, SNRPB, RPN1, HEXB, ATP5F1E, NOP2, SKP1, CIAO2A, MPC1, MUCL1, GPNMB,
CREG1, ACTN4, IL5, LILRB4, CIDEA, XBP1, TOMM5, DBI, IFITM3, TFRC, IRX1, CEACAM1, CDH11, CHCHD4, EIF4A2, STAC2, FAM3C, TOP1, DUOXA1, CDC16, MRPL39, TMA7, GOLGA7, SNRPG, SOCS2,
ECHS1, TAX1BP1, CTSC, G0S2, ABHD5, UQCRH, PLA2G7, EEF1G, SLC29A1, ATP6V1G1, RPS15, SNU13, HNRNPC
